Gene list: Elimusertib hydrochloride_C-33 A
Species: Homo sapiens
Database: Harmonizome dataset Tahoe Therapeutics Tahoe 100M Perturbation Atlas
Description: Elimusertib hydrochloride perturbation in C-33 A cell line (Tahoe Therapeutics)
Set type: drug perturbation
Association: gene-drug perturbation associations by differential expression of gene following drug perturbation
Measurement: gene expression by RNA-seq

Increased expression (100):
ZNF608, COL5A2, HNRNPA1, VCL, STAT1, EIF2AK2, SPTAN1, GYS1, CDH18, NR4A3, CEP250, DHFR, FLNA, RIGI, RPS4X, PPP1R15A, HNRNPA2B1, NBEAL1, BNC2, RNF213, CTNND1, HSPA8, HSP90AA1, TAF15, KIF1B,
MKI67, ADAR, ZC3HAV1, HELZ2, SLIT2, JARID2, DDX3X, ATF4, ASPH, HP1BP3, ACIN1, PCNX4, DYNC1H1, CANX, ARHGEF10, NFE2L1, RPL7, IFIT1, SPTBN1, SMAD6, ALMS1, SOX5, SIK2, SIK3, ATP5F1A,
ATG10, PMP22, MYH9, DSCAM, KLF7, ARIH1, TNRC18, RNF187, RPL14, CEP112, AARS1, HNRNPM, UBR4, PPP6R3, SCAPER, DUSP16, SYNE2, KDM4B, CABIN1, PMEPA1, HDAC4, APOLD1, APLP2, WWOX, BAZ2B,
HNRNPUL2, ANKS1B, INTS6, AGAP1, OGFR, AEBP2, FBXL7, KAT6A, CHD3, NRDC, MNMIP1, TPM4, NUMA1, TMTC2, LIMCH1, CAPZB, JUN, RHOB, ANKRD11, EPC2, PHF3, TRAPPC9, PNPT1, PARP14, CLIP1

Decreased expression (100):
- GAPDH (glyceraldehyde-3-phosphate dehydrogenase)
- SCD (stearoyl-CoA desaturase)
- NPAS3 (neuronal PAS domain protein 3)
- RAD51B (RAD51 paralog B)
- TENM3 (teneurin transmembrane protein 3)
- NR5A2 (nuclear receptor subfamily 5 group A member 2)
- ZFP36L1 (ZFP36 like 1 zinc finger CCCH-type)
- RBPJ (recombination signal binding protein for immunoglobulin kappa J region)
- GBE1 (1,4-alpha-glucan branching enzyme 1)
- SLF1 (SMC5/6 complex localization factor 1)
- NEBL (nebulette)
- ACTG1 (actin gamma 1)
- PTMA (prothymosin alpha)
- RPS6 (ribosomal protein S6)
- TMSB10 (thymosin beta 10)
- UBC (ubiquitin C)
- APBB2 (amyloid beta precursor protein binding family B member 2)
- RPS21 (ribosomal protein S21)
- EGR1 (early growth response 1)
- ALDH7A1 (aldehyde dehydrogenase 7 family member A1)
- WDR45B (WD repeat domain 45B)
- FMNL2 (formin like 2)
- VDAC1 (voltage dependent anion channel 1)
- RBM25 (RNA binding motif protein 25)
- ARB2A (ARB2 cotranscriptional regulator A)
- RAP1B (RAP1B, member of RAS oncogene family)
- IMMP2L (inner mitochondrial membrane peptidase subunit 2)
- NUP58 (nucleoporin 58)
- RPS5 (ribosomal protein S5)
- RPS24 (ribosomal protein S24)
- RPS8 (ribosomal protein S8)
- SLC2A3 (solute carrier family 2 member 3)
- RPL32 (ribosomal protein L32)
- TTC28 (tetratricopeptide repeat domain 28)
- ZNF292 (zinc finger protein 292)
- RERE (arginine-glutamic acid dipeptide repeats)
- PARD3 (par-3 family cell polarity regulator)
- SRPK2 (SRSF protein kinase 2)
- PNISR (PNN interacting serine and arginine rich protein)
- RPS27A (ribosomal protein S27a)
- RPS19 (ribosomal protein S19)
- PIAS2 (protein inhibitor of activated STAT 2)
- RPL11 (ribosomal protein L11)
- PRKDC (protein kinase, DNA-activated, catalytic subunit)
- PFN1 (profilin 1)
- RPL35A (ribosomal protein L35a)
- PHIP (PHIP subunit of CUL4-Ring ligase complex)
- RPLP2 (ribosomal protein lateral stalk subunit P2)
- RPL28 (ribosomal protein L28)
- ITGB1 (integrin subunit beta 1)
- ZCCHC7 (zinc finger CCHC-type containing 7)
- ENO1 (enolase 1)
- MAP3K14 (mitogen-activated protein kinase kinase kinase 14)
- HMGA1 (high mobility group AT-hook 1)
- CELF2 (CUGBP Elav-like family member 2)
- RPLP1 (ribosomal protein lateral stalk subunit P1)
- ENAH (ENAH actin regulator)
- HSP90B1 (heat shock protein 90 beta family member 1)
- RPL37A (ribosomal protein L37a)
- WSB1 (WD repeat and SOCS box containing 1)
- RPS11 (ribosomal protein S11)
- LIMS1 (LIM zinc finger domain containing 1)
- TAF1D (TATA-box binding protein associated factor, RNA polymerase I subunit D)
- P4HA1 (prolyl 4-hydroxylase subunit alpha 1)
- ZNF217 (zinc finger protein 217)
- MYL12B (myosin light chain 12B)
- RPL31 (ribosomal protein L31)
- ADGRG6 (adhesion G protein-coupled receptor G6)
- CMSS1 (cms1 ribosomal small subunit homolog)
- SERBP1 (SERPINE1 mRNA binding protein 1)
- RPL12 (ribosomal protein L12)
- SMYD3 (SET and MYND domain containing 3)
- RPL5 (ribosomal protein L5)
- RPL34 (ribosomal protein L34)
- ACACA (acetyl-CoA carboxylase alpha)
- PDIA3 (protein disulfide isomerase family A member 3)
- ZFP64 (ZFP64 zinc finger protein)
- UBE2E2 (ubiquitin conjugating enzyme E2 E2)
- TTC3 (tetratricopeptide repeat domain 3)
- RPS13 (ribosomal protein S13)
- RPS29 (ribosomal protein S29)
- VMP1 (vacuole membrane protein 1)
- SMARCC1 (SWI/SNF related BAF chromatin remodeling complex subunit C1)
- DNAJC1 (DnaJ heat shock protein family (Hsp40) member C1)
- RPL26 (ribosomal protein L26)
- ZMYM2 (zinc finger MYM-type containing 2)
- EFNA5 (ephrin A5)
- PAN3 (poly(A) specific ribonuclease subunit PAN3)
- ERO1A (endoplasmic reticulum oxidoreductase 1 alpha)
- RFX7 (regulatory factor X7)
- IPO7 (importin 7)
- FTL (ferritin light chain)
- NGLY1 (N-glycanase 1)
- CSDE1 (cold shock domain containing E1)
- PPP2R5E (protein phosphatase 2 regulatory subunit B'epsilon)
- PTPRG (protein tyrosine phosphatase receptor type G)
- HSPD1 (heat shock protein family D (Hsp60) member 1)
- TPT1 (tumor protein, translationally-controlled 1)
- ARHGAP32 (Rho GTPase activating protein 32)
- RPS25 (ribosomal protein S25)
